Gene set: GSE58724 3 V 4 OXYMETHOLONE MOUSE
Species: Mus musculus
Database: Enrichr library RummaGEO DrugPerturbations 2025
Study: GSE58724
Set type: genes differentially expressed after treatment with a drug or compound
Resource: https://rummageo.com/

Up-regulated or higher (1206):
Aatf, Abca2, Abcb1b, Abcg1, Abhd11, Abhd14a, Abhd14b, Abhd6, Ablim1, Abr, Acad8, Acadm, Acads, Acap1, Accs, Acot7, Acp6, Acsf2, Actg1, Acvr1, Acvr1b, Adam15, Adamts10, Adap1, Adgrg1,
Adgrg3, Adgrl4, Adh5, Adi1, Adora2a, Adss1, Afap1l1, Afdn, Aff3, Afp, Agk, Agpat2, Ak4, Akap1, Akr1b1, Akr1e1, Aldh1b1, Aldh2, Aldh7a1, Aldoa, Alg5, Alkbh6, Alox5ap, Ampd2, Ankrd10,
Ankrd29, Anks1, Ano10, Antxr2, Anxa1, Anxa11, Anxa4, Anxa6, Apbb2, Appl1, Arap1, Arf3, Arfip2, Por, Arhgap25, Arhgap30, Arhgap4, Arhgap9, Arhgdib, Arhgef16, Arhgef18, Arhgef2, Arhgef3, Arhgef5, Arhgef6, Arid5a,
Arl4c, Armc10, Armcx2, Armcx6, Arpc1b, Arpc2, Arrdc4, As3mt, Asah1, Asl, Atp10a, Atp13a2, Atp23, Atp2a3, Atp8b2, Atxn10, B4galnt1, B4galnt4, B4galt4, Batf, Bckdha, Bcl2, Bcl2l14, Bcl7c, Bcr,
Begain, Bend5, Bex2, Bgn, Bin1, Bin2, Blcap, Bloc1s2, Bnip3, Bphl, Brd3os, Bri3bp, Brsk1, Btbd3, Btbd9, Bzw2, Ca11, Ca9, Cabcoco1, Cables1, Cacnb1, Camk1, Camk2a, Camk2g, Camkk1,
Cand2, Capg, Capn2, Capzb, Card19, Cavin1, Cavin3, Cbfb, Ccar2, Ccdc102a, Ccdc136, Ccdc149, Ccdc166, Ccdc69, Ccdc88b, Ccdc91, Ccm2l, Ccn3, Ccnd2, Ccnjl, Cd27, Cd274, Cd34, Cd37, Cd44,
Cd53, Cd63, Cd72, Cd79b, Cd9, Cd93, Cdc42se2, Cdca7l, Cdk18, Cdk6, Celf2, Cep170b, Cep19, Cerk, Cers4, Cers5, Chmp2b, Chst12, Cibar1, Cimap1b, Cish, Cited2, Ckap4, Clec1a, Clip4,
Cln3, Clnk, Clstn1, Cluh, Cmtm3, Cmtm7, Cnn2, Cnpy3, Col16a1, Col4a1, Col4a2, Colgalt1, Commd7, Cops7a, Coq2, Coq8a, Coro1a, Coro1b, Coro2a, Coro7, Cotl1, Cpne3, Cpq, Cpsf3, Crispld1,
Crlf2, Crot, Crtap, Csf3r, Csnk1e, Csrnp1, Ctbp2, Ctnnbip1, Ctps2, Ctsc, Ctsw, Ctu1, Cuedc1, Cul7, Cxxc5, Cyba, Cyfip1, Cyfip2, Cyp4v3, Cyp7b1, Cytip, Dab2ip, Dapp1, Dctd, Ddah2,
Ddx10, Ddx54, Decr1, Def6, Def8, Dennd2d, Dgkz, Dhcr7, Dipk1b, Dkkl1, Dleu7, Dmac2, Dnajc2, Dnmbp, Dnmt3a, Dnmt3b, Dntt, Dock1, Dock10, Dock2, Dok2, Dph2, Dtd1, Dusp2, Dusp4,
Dusp5, Dusp6, Dvl2, Dync2li1, DYNLT2, Ears2, Ebpl, Ece1, Echdc3, Echs1, Ecscr, Edem2, Eef1a1, Eef1b2, Eef2kmt, Eeig2, Efhd2, Efna1, Efna4, Egfl7, Egr1, Ehmt2, Eid2, Eif4e3, Elmo1,
Elovl5, Elovl6, Elp3, Emcn, Emid1, Emilin1, Eml4, Emp3, Enoph1, Entpd1, Entpd6, Epb41l1, Epb41l4b, Epop, Eps8l2, Epsti1, Erg, Erlin1, Esam, Etv6, Eva1b, Evc2, Evi2b, Ext2, Extl2,
F11r, F2rl3, Faah, Faap20, Fam120b, Fam171a1, Fam171a2, Fam174a, Fam177a, Fam20c, Fam217b, Fam234a, Fasn, Fbh1, Fbp1, Fbxl6, Fbxo21, Fbxo22, Fdx1, Fes, Fgd1, Fgd2, Fgfr1, Fggy, Fkbp1a,
Fkbp3, Fkbp9, Fli1, Flna, Flnb, Flot1, Flt3, Fmnl1, Fnbp1, Fndc10, Fndc4, Foxp4, Fpgs, Frmd6, Frmd8, Fut7, Fxyd5, Fyn, Fyttd1, Fzd8, Fzd9, G6pc3, Gaa, Gabarapl1, Galk2,
Galns, Galnt11, Galnt12, Galnt6, Gbe1, Gbx2, Gcat, Gcnt2, Gfi1, Gfpt2, Galt, Ghrl, Gimap1, Glb1, Glipr1, Glod4, Glud1, Gm2a, Gmfg, Gmnn, Gmpr, Gna15, Gnb4, Gnb5, Gng10,
Gng11, Gng12, Gng2, Gnl1, Gnl3, Gnpnat1, Gnptab, Gns, Gorasp1, Gpatch4, Gpd2, Gpr132, Gpr171, Gprasp2, Gprasp3, Gprc5b, Gpsm3, Gpx7, Grb10, Grb7, Grhl3, Gsdmd, Gsto1, Gtf2i, Gtf2ird1,
Gtf3c6, Gusb, Gyg1, H13, H6pd, Hacl2, Hadh, Haghl, Hcls1, Hdac7, Heg1, Hemk1, Hes6, Hexa, Hexb, Hgsnat, Hhex, Hibadh, Hip1r, Hk3, HLA-DMA, Hlcs, Hmgn3, Hmox2, Hnf4a,
Homer3, Hoxa10, Hoxa2, Hoxa7, Hoxb5, Hs1bp3, Hsd17b12, Hsd3b7, Hsh2d, Hsp90ab1, Ica1, Icam1, Icam2, Idh2, Ier3, Ifngr1, Ifngr2, Ift43, Iftap, Igbp1, Igfbp4, Igsf10, Igsf9, Il11ra1, Il12a,
Il12rb1, Il16, Il17re, Il18rap, Il27ra, Il2rg, Il4ra, Il6st, Impa2, Impdh1, Inf2, Inpp1, Iqce, Iqgap1, Irag2, Irf1, Irf2bpl, Isoc1, Itga3, Itga5, Itga6, Itgal, Itm2a, Itm2c, Itpk1,
Itpkb, Itpr3, Ivd, Jag2, Jak3, Jtb, Kat2a, Kcnab2, Elk3, Kcnq5, Kctd1, Kctd10, Kctd15, Kctd17, Kdsr, KIAA0930, KIAA2012, Kif17, Klc3, Klhl22, Klhl42, Klhl5, Klhl6, Klk8, Krt18,
Kyat3, Lamc1, Laptm4b, Laptm5, Large2, Lars2, Lasp1, Lat, Layn, Lca5, Lcp2, Ldaf1, Ldhb, Ldhd, Leprotl1, Letmd1, Lgals3bp, Lgals9, Lig3, Limd2, Lipa, Lmo4, LOC728743, Lpgat1, Lratd2,
Lrmda, Lrp5, Lrrc49, Lrrc75a, Lrrk1, Lsp1, Ltbp4, Ltbr, Lxn, Lyn, Lysmd2, Lzts2, Macroh2a1, Maff, Maged1, Maged2, Mageh1, Man2a2, Man2b1, Man2b2, Mansc1, Map2k5, Map3k3, Map3k5, Map4,
Map4k1, Mapk12, Mapkapk2, Mapkapk3, Marchf9, Marcksl1, Mark4, Marveld1, Mast3, Matk, Mboat1, Mboat7, Mc5r, Mccc2, Mcfd2, Mcoln2, Mcoln3, Mdfi, Mef2c, Megf8, Mex3a, Mfge8, Mfng, Mgat5, Mgrn1,
Mgst1, Mical1, Mink1, Mlec, Mllt6, Mlycd, Mov10, Mpnd, Mpo, Msantd3, Msi2, Msra, Msrb2, Msto1, Mtap, Mtdh, Muc13, Mxd4, Myadm, Myb, Mybbp1a, Mycbp2, Mycn, Myct1, Myl10,
Myl12b, Mylk, Nmi, Myo1f, Myo1g, Napsa, Naxe, Nbdy, Ncf1, Ncf2, Nckap1l, Ncs1, Ndrg1, Ndrg4, Ndst1, Nefh, Neo1, Nfam1, Nfkb1, Nfkbia, Nfkbie, Nherf1, Nhlrc1, Niban2, Nicn1,
Nicol1, Ninj1, Nipsnap1, Nkx2-3, Nlgn2, Nln, Nlrc3, Nnt, Nob1, Myc, Npc2, Npdc1, Npepl1, Npl, Npm1, Cnp, Tec, Nrgn, Nrros, Nt5c3b, Ntan1, Nuak2, Nudt16l1, Nudt3, Oaz2,
Ociad2, Orai1, Orai3, Osbpl3, Osbpl5, Otos, Otulinl, P2rx4, P2ry14, P2ry2, P3h3, P3h4, Padi4, Pafah1b3, Pafah2, Palld, Palm, Pank1, Panx1, Papss1, Paqr7, Paqr8, Pard6g, Parn, Parp8,
Parvg, Paxx, Pcbd1, Pcbp4, Pcp4l1, Pctp, Pdcd1lg2, Pdcd2, Pde4b, Pde9a, Pdia4, Pdk1, Pdlim2, Pdrg1, Pdxk, Pecam1, Pecr, Pfkfb3, Pfkp, Pgam1, Pgghg, Pglyrp1, Pglyrp2, Pgm1, Pgpep1,
Phc1, Phf20, Phgdh, Phlda2, Phldb3, Phyh, Pigh, Pigq, Pigx, Pik3cd, Pisd, Pja1, Pkm, Pak1, Pkn3, Pkp3, Pkp4, Pla2g15, Pla2g4a, Plac8, Plcb2, Plcb3, Plcg2, Plec, Plekha2,
Plekha5, Plekhb2, Plekho1, Plod2, Plod3, Plp2, Plpp2, Plpp6, Plppr3, Plxdc2, Plxnb2, Pmepa1, Pnck, Pogk, Poglut1, Poglut2, Poll, Polr1b, Polr1g, Polr1h, Pomgnt1, Pomgnt2, Pomk, Pou2af3, Pou6f1,
Ppfibp1, Ppic, Ppif, Ppm1f, Ppm1m, Ppp1r18, Ppp1r26, Ppp1r3b, Ppp1r9b, Ppt1, Ppt2, Prdm5, Prdx5, Prickle3, Prkag2, Prkcd, Prkch, Prkcq, Prkd2, Prkd3, Prkra, Prmt3, Procr, Prpsap1, Cap1,
Psd4, Psmb10, Psmb8, Psme1, Pstpip1, Ptgds, Ptgs1, Ptk2b, Ptk7, Ptov1, Ptpn18, Ptpn6, Ptpn7, Ptpn9, Ptprc, Ptprcap, Ptpre, Ptprf, Ptprs, Pts, Pum3, Pus1, Pus7l, Pwwp2b, Pygb,
Qdpr, Rab11fip5, Rab2a, Rab31, Rab32, Rab36, Rab38, Rabac1, Rabep2, Rabggta, Rac2, Rala, Ralgds, Ralgps2, Ramp1, Rapgef5, Rasa3, Rasa4, Rasal3, Rasgrp2, Rassf2, Rassf5, Rassf6, Rbfox2, Rbpms,
Rbpms2, Rcn1, Rcbtb2, Rcn2, Rcn3, Rcor2, Rcsd1, Rell2, Renbp, Repin1, Reps1, Retreg1, Rftn1, Rftn2, Rgs14, Rgs19, Rgs2, Rgs3, Rhbdd2, Rhob, Rhoh, Rhoj, Ric8a, Rigi, Rilpl2,
Rin3, Rinl, Riox2, Ripk3, Ripor1, Ripor2, Rmnd5b, RNASET2, Rnf122, Rnf13, Rnf130, Rnf135, Rnf185, Rnpep, Robo4, Rpgrip1, Rpl13, Rpl23, Rpl23a, Rpl30, Rpl32, Rpl4, Rpl9, Rps14, Rps24,
Rps4x, Rras2, Rrp15, Rsl1d1, Rsl24d1, Rsrc1, Rsu1, Rtp4, Rufy4, Rundc3b, Runx3, Rusc1, Rxylt1, S1pr4, Sall2, Samd10, Samd12, Saraf, Sash3, Scamp1, Scamp2, Scap, Scarf1, Sccpdh, Scrn2,
Sdad1, Sdc1, Sdsl, Sec31a, Selenom, Selenon, Selplg, Sla, Septin1, Septin6, Septin9, SERHL2, Serpinf1, Sestd1, Setd7, Aig1, Sfi1, Sft2d2, Sgcb, Sgce, Sh2b2, Sh2d5, Sh3bgrl3, Shfl, Shisa5,
Shisa8, Shroom4, Sigirr, Sik3, Sinhcaf, Sirt3, Sirt5, Skap2, Slc18a1, Slc19a1, Slc22a3, Slc24a3, Slc25a1, Slc25a20, Slc25a23, Slc25a4, Slc25a45, Slc27a1, Slc2a1, Slc30a4, Slc30a7, Slc35b4, Slc35c1, Slc35e4, Slc35f2,
Slc35h1, Slc38a1, Slc39a11, Slc39a6, Slc40a1, Slc41a1, Slc44a2, Slc50a1, Slc67a1, Slc6a15, Slc7a4, Slc7a6, Lat2, Slco3a1, Slco4a1, Sltm, Smad1, Smad4, Smad5, Smim10l2a, Smim14, Smim19, Smo, Smpd2, Sms,
Smurf1, Smyd2, Smyd3, Smyd5, Snd1, Snn, Snrpn, Snx10, Snx18, Snx4, Snx6, Snx9, Soat1, Socs5, Sorbs3, Sorl1, Sort1, Sox18, Sox4, Spg21, Spi1, Spint2, Spns1, Spns2, Spns3,
Spsb4, Sptan1, Sptbn1, Sptlc2, Sptssa, Srgap1, Srgn, Srpk2, Ssbp1, Ssh3, Sstr2, St14, St6galnac4, St6galnac5, Stap1, Stat3, Stat4, Stat5a, Stau2, Sting1, Stk26, Stoml1, Stox1, Stx4a, Stx6,
Suclg2, Susd3, Susd4, Syk, Syt3, Tagln2, Tamalin, Tapbpl, Tas1r1, Tbc1d1, Tbc1d10c, Tbc1d16, Tbc1d4, Tceal3, Tceal5, Tcf7l2, Tcirg1, Tcn2, Tcof1, Tead2, Tek, Tert, Tes, Tex264, Tfap4,
Tfec, Tgfbr2, Tgif2, Thap3, Thnsl2, Thumpd1, Tie1, Timm9, Timp2, Tle6, Tm2d2, Tm6sf1, Tmbim1, Tmco4, Tmed3, Tmed4, Tmed5, Tmem106c, Tmem158, Tmem175, Tmem176a, Tmem176b, Tmem185b, Tmem229b, Tmem254,
Tmem271rt, Tmem273, Tmem40, Tmem42, Tmem98, Tmsb4x, Tnfrsf13b, Tnfrsf18, Tnfrsf1a, Tnfsf14, Tnfsf9, Tnip2, Tomm34, Tor3a, Tor4a, Lcp1, Tpd52, Tpm2, Traf3ip3, Treml2, Trim13, Trim16, Trim32, Trim35, Trim46,
Trip10, Trip6, Trp53, Trp53i11, Trp53i13, Trp53rkb, Trub1, Tsc22d3, Tsen34, Tshz3, Tspan14, Tspan2, Tspan3, Tspan31, Tspan4, Tspan5, Tspan6, Tspan9, Tspear, Tsr1, Tsr2, Ttc21b, Ttc5, Ttc7b, Ttpa,
Twf2, Twnk, Txndc12, Txndc16, Txndc5, Txnip, Txnrd3, Uap1l1, Ubac2, Ubash3b, Ube2d1, Ube2e2, Ube2q1, Ubfd1, Ubl3, Ubxn6, Ugdh, Unc119, Unc13d, Unc93b1, Usp11, Usp22, Usp36, Utp11, Vasp,
Vav1, Vav3, Vegfc, Vgll4, Vim, Vipas39, Vipr2, Vnn1, Vps36, Vps53, Was, Wdfy2, Wdfy4, Wdr1, Wdr12, Wdr41, Wdr43, Wdr73, Wdr77, Whrn, Wipf1, Wls, Wnt5b, Wwc2, Xpc,
Xrcc5, Xxylt1, Ypel1, Ywhag, Ywhaz, Zbed3, Zbtb12, Zc4h2, Zdhhc1, Zdhhc18, Zdhhc8, Zdhhc9, Zfp1, Zfp12, Zfp354c, Zfp422, Zfp521, Zfp523, Zfp57, Zfp706, Zfp710, Zkscan17, Zmym3, ZNF184, ZNF358,
ZNF623, Znhit6, Znrf1, Zscan2, Zyx

Down-regulated or lower (1496):
Aars1, Abat, Abca7, Abcb10, Abcb6, Abcb7, Abcb9, Abcc5, Abcg2, Abcg4, Abhd5, Abtb1, Acadl, Acap3, Acer3, Ache, Acin1, Ackr1, Acmsd, Acp1, Acp5, Acsl1, Acss1, Actn4, Adam10,
Adam33, Adcy6, Add2, Adipor1, Adissp, Adnp, Adrb2, Aff1, Afg3l2, Afmid, Agfg1, Agfg2, Ago2, Agpat4, Agrn, Ahctf1, Aknad1, Alad, Alas2, Alkbh5, Alms1, Amfr, Amigo3, Ammecr1, Ampd3,
Ank, Ank1, Ankfy1, Ankhd1, Ankle1, Ankrd13c, Ankrd52, Ankrd54, Ankrd9, Anln, Anp32b, Anp32e, Aoc2, Ap1b1, Ap2a1, Ap2a2, Ap2m1, Apaf1, Apeh, Apex2, Aplf, Aplp2, Aqp1, Arel1, Arf5,
Arfgef2, Arhgap11a, Arhgap19, Arhgap21, Arhgap23, Arhgap33, Arhgef12, Arhgef39, Arih1, Arih2, Ark2n, Arl2bp, Arl4a, Arl6ip1, Arl6ip6, Armc1, Armc9, Arnt, Arpc3, Arrb1, Arrdc2, Arrdc3, Artn, Asap1, Asb1,
Asb6, Ascc3, Asf1b, Asns, Asph, Aspm, Asxl1, Asxl2, Atad2, Atad2b, Atad5, Atf1, Atf4, Atf5, Atg2b, Atg4a, Atg4b, Atg4d, Atg9a, Atl1, Atl2, Atl3, Atosb, Atp11c, Atp13a3,
Atp2a2, Atp2b4, Atp5if1, Atp6ap1, Atp6v0a1, Atp7b, Atp8a1, Atxn2, Atxn2l, Aurkb, Azin1, B3gat2, B3gnt3, B4galnt3, B4galt1, Bard1, Baz1a, Baz1b, Baz2a, Bcl2l1, Bcl2l11, Bcl2l13, Bcorl1, Becn1, Bicd2,
Birc5, Birc6, Bltp3a, Blvrb, Bmp2k, Bnip3l, Bpgm, Brca1, Brca2, Brd4, Brd8, Brox, Brpf1, Brpf3, Bsdc1, Bsg, Btaf1, Btg2, Btn1a1, Btrc, Bub1, C1galt1, C2cd2l, C2cd3, C2cd5,
Ca1, Ca2, Cabin1, Cachd1, Cacna1g, Cactin, Cadm3, Camsap1, Camsap2, Capn1, Capn5, Carhsp1, Carm1, Caskin2, Casp9, Cast, Cbx5, Ccdc25, Ccdc27, Ccdc34, Ccdc6, Ccdc71l, Ccdc77, Ccdc82, Ccdc88c,
Ccdc92b, Cchcr1, Ccna2, Ccnb2, Ccnd3, Ccndbp1, Ccne1, Ccne2, Ccnf, Ccnl2, Ccnt2, Ccp110, Ccrl2, Cd24a, Cd47, Cd55, Cd82, Cdan1, Cdc25b, Cdc27, Cdc42bpa, Cdc42ep4, Cdc6, Cdc7, Cdca3,
Cdca4, Cdca8, Cdk12, Cdk16, Cdk2, Cdk5rap2, Cdk8, Cdkl1, Cdkn1b, Cdkn2c, Cdkn2d, Cdkn3, Cdr2, Cdt1, Cdyl, Cecr2, Celf1, Cenpa, Cenpb, Cenpc1, Cenpe, Cenpf, Cenpk, Cenpl, Cenpu,
Cep104, Cep128, Cep135, Cep152, Cep164, Cep192, Cep295, Cep350, Cep57, Cep72, Cep76, Cep85, Cercam, Cgn, Chac2, Chaf1a, Chd1, Chek2, Chmp3, Chp1, Chst10, Chtf18, Cic, Cip2a, Cited4,
Ckap2, Ckap2l, Ckap5, Clcn2, Clcn3, Clcn7, Clic4, Clk3, Cln8, Clspn, Cltc, Cmas, Cmpk2, Cmtr1, Cnnm2, Cnot1, Cnppd1, Cnst, Cntrob, Col5a1, Coq10b, Cox11, Cpeb3, Cpeb4, Cpox,
Cracd, Cramp1, Crat, Creg1, Crip2, Csnk2a1, Ctbp1, Ctcf, Ctdspl2, Ctsb, Ctse, Cul4a, Cxcr4, Cyb5a, Cyb5d1, Cyb5r3, Cyth3, D5Ertd579e, Daam1, Daam2, Dapk2, Dazap1, Dbf4, Dcaf1, Dcaf10,
Dcaf12, Dcaf6, Dcbld2, Dck, Dclk2, Dclre1a, Dclre1b, Ddi2, Ddias, Ddit3, Ddx23, Dedd2, Dek, Dennd10, Dennd2b, Dennd2c, Dennd4a, Depdc1a, Depdc1b, Dgcr8, Cit, Dhrs11, Dhx9, Diaph3, Dido1,
Dlgap5, Dlst, Dlx6, Dmtn, Dmxl1, Dna2, Dnaja4, Dnajb1, Dnajb13, Dnajb2, Dnajb4, Dnajb6, Dnajc16, Dnase1l1, Dnase2a, Dnm2, Dnmt1, Dok4, Donson, Dop1b, Dot1l, Dpf3, Dpp8, Drp2, Dqx1,
Drosha, Dsc2, Dsn1, Dtl, Dusp1, Dusp11, Dync1h1, Dyrk1a, Dyrk3, E2f1, E2f2, E2f4, E2f7, E2f8, E4f1, Eaf1, Ect2, Ehbp1l1, Ehd1, Eif2ak1, Eif3a, Eif4enif1, Eif4g1, Eif5, Eif5a2,
Elf2, Ell2, Eloa, Endod1, Enpp3, Enpp4, Ensa, Ep300, Ep400, Epb41, Epb42, Epc1, Epdr1, Epg5, Epn1, Epor, Eps15, Eps15l1, Erc1, Ercc6l, Eri1, Ermap, Esco2, Espl1, Esyt2,
Evi5, Ewsr1, Extl3, Ezh2, Ezr, Fahd1, Fam111a, Fam117a, Fam120a, Fam13b, Fam20b, Fam220a, Fam234b, Fam241a, Fam53b, Fam76a, Fam76b, Fam78a, Fancd2, Fanci, Fancm, Fbxo3, Fbxo30, Fbxo34, Fbxo42,
Fbxo48, Fbxo5, Fbxo7, Fbxo9, Fbxw2, Fcho1, Fdft1, Fech, Fen1, Fer1l6, Fgd6, Fhdc1, Fignl1, Fip1l1, Fmr1, Fn3k, Fn3krp, Fnip2, Foxk2, Foxm1, Foxn2, Foxo3, Foxo4, Frmd4a, Fryl,
Fth1, FTL, Fus, Fxr2, Fxyd1, Fyco1, Fzd5, Fzr1, G2e3, Gabarapl2, Gabpb2, Gadd45a, Galnt1, Galnt10, Gan, Gapvd1, Garem1, Garre1, Gata1, Gcdh, Gch1, Gclc, Gclm, Gen1, Gfap,
Gfi1b, Ggnbp2, Gid8, Gigyf2, Glrx5, Glul, Gmeb2, Golga2, Golim4, Golm1, Golph3, Golph3l, Gpbp1, Gpcpd1, Gpr146, Gpr155, Gps2, Gpsm2, Gpx1, Grap2, Grina, Gripap1, Gse1, Gsk3a, Gstt1,
Gtf3c2, Gtpbp1, Gtpbp2, Gtse1, Gucd1, Gypc, H1f2, H2ac25, H3-3A, H3c13, Hace1, Hagh, Hapstr1, Haspin, Haus6, HBE1, Hcfc1, Ppox, Hdac1, Hebp1, Hectd1, Hectd3, Hectd4, Helb, Helq,
Hemgn, Herc1, Herc2, Herc6, Hexim1, Hinfp, Hipk1, Hipk2, Hjurp, Hk1, Hmbs, Hmgb3, Hmmr, Hmox1, Hnrnpa2b1, Hnrnpd, Hnrnpu, Hnrnpul1, Hnrnpul2, Hs6st1, Hspa4l, Hspa5, Hspb6, Hspbap1, Huwe1,
Hycc1, Hyls1, Iba57, Ibtk, Icam4, Icam5, Ifrd2, Ift80, Igsf3, Ikzf5, Il22ra1, Ilk, Ilrun, Incenp, Ing5, Inpp5b, Ints1, Ip6k1, Ipmk, Ipo7, Ipp, Iqgap3, Irs2, Isca1, Isca2,
Isg15, Isg20, Itga4, Iws1, Jak2, Jmy, Josd1, Josd2, Jund, Kat2b, Kat6a, Katnal1, Kbtbd7, Kcnn4, Kctd14, Kctd20, Kctd7, Kctd9, Kdm3b, Kdm4a, Kdm5c, Kdm6a, Kdm7a, Kel, Khsrp,
Kif11, Kif13b, Kif14, Kif15, Kif18a, Kif18b, Kif20a, Mpp1, Kif22, Kif23, Kif24, Kif2a, KIF4A, Klf1, Klf13, Klf16, Klf3, Klf5, Klhl11, Klhl12, Klhl25, Kmt2b, Kmt2d, Kmt5a, Knl1, Kntc1,
Kpna1, Kpna3, Kpna4, Kpna6, Kpnb1, Kras, Lancl2, Larp1, Larp1b, Larp4b, Lats2, Lbr, Lcor, Lcorl, Leng8, Lig1, Lin54, Lin9, Llgl1, Lmbr1, Lmna, Lmnb1, Lmtk2, Lnpk, Lpcat1,
Lpcat3, Lrba, Lrig1, Lrrc20, Lrrc39, Lrrc47, Lrrc57, Lrrc8c, Lsm14a, Ltf, Luc7l2, Macir, Mad2l1, Mad2l1bp, Mafg, Mafk, Map2k3, Map3k1, Map3k20, Map3k7, Map4k5, Mapk1, Mapk1ip1l, Mapk8ip3, Marchf2,
Marchf3, Marchf5, Marchf8, Marf1, Mark3, Mast2, Mastl, Mavs, Maz, Mbd2, Mboat2, Mcm2, Mcm4, Mcoln1, Mcph1, Mdc1, Mecp2, Med12, Med13, Med13l, Med14, Megf9, Memo1, Metap2, Mfhas1,
Mfsd12, Mfsd2b, Mgll, Mgst3, Mical3, Micall2, Micu1, Mid1ip1, Mideas, Mier1, Mier3, Miga2, Mims2, Mindy2, Minpp1, Mis12, Mis18bp1, Mki67, Mkln1, Mknk1, Mknk2, Mllt10, Mms22l, Mns1, Mob1b,
Mocs1, Mospd1, Mphosph9, Mpp2, Mppe1, Mpst, Mrm1, Mroh2a, Mrs2, Msl2, Mss51, Mtcp1, Mtf1, Mtfr1, Mtmr3, Mtmr4, Mtor, Mvb12b, Mxd1, Mxd3, Mxi1, Mybl1, Mybl2, Myef2, Myh10,
Myh9, Mylip, Mylk3, Mylpf, Myo15a, Myo19, Myo1d, Myo9a, Myo9b, Mzt1, Naaladl1, Nacad, Nadk2, Nanos1, Napa, Narf, Natd1, Nbr1, Ncapd2, Ncapd3, Ncapg, Ncapg2, Ncaph, Ncoa4, Ncoa7,
Ndc80, Nde1, Ndst2, Necap2, Nedd1, Neil3, Nek2, Nek8, Nelfcd, Nemp1, Net1, Neto2, Neu3, Neurl4, Nfatc2ip, Nrf1, Nfyb, Nfyc, Nhlrc2, Nhlrc4, Ninl, Nipa1, Nipa2, Nktr, Nme3,
Nmnat3, Noct, Nos1ap, Npat, Nploc4, Nprl3, Nptn, Nqo1, Sf1, Nrdc, Nrip3, Nsd2, Nsd3, Nsl1, Nt5c3, Ntn4, Nudt4, Nudt9, Nuf2, Numa1, Nup153, Nup160, Nup188, Nup210, Nup214,
Nup50, Nup98, Nusap1, Nxf1, Nxpe2, Nxpe4, Oas3, Odc1, Odf2, Ogdh, Oip5, Optn, Or10z1, Orc1, Orc2, Orc6, Ormdl3, Osbpl8, Otub2, Otud5, Otud7b, Oxsr1, P2ry1, Pabpc4, Pacs2,
Pacsin2, Pafah1b1, Pak1ip1, Pak4, Paqr9, Parp16, Parpbp, Parvb, Pask, Paxip1, Pbrm1, Pbx3, pc, Pcif1, Pcmt1, Pcna, Pcnt, Pcnx3, Pcyt1a, Pcyt1b, Pdia2, Pdik1l, Pdpk1, Pds5a, Pdzk1ip1,
Pfas, Pfkfb2, Pgp, Pgrmc2, Pheta2, Phf1, Phf10, Phf12, Phlpp2, Phospho1, Phrf1, Phyhip, Pi4k2b, Picalm, Pidd1, Piezo1, Pif1, Piga, Pigm, Pigq, Pik3cb, Pik3r1, Pip4k2a, Pip4k2c, Pip5k1b,
Pir, Pithd1, Pitpnm1, Pitrm1, Pkd1l1, Pkd2l2, Pkhd1l1, Pklr, Pkmyt1, Pkn2, Pla2g4c, Plaat3, Plagl2, Plcl2, Plek2, Plekhf2, Plekho2, Plk1, Plk4, Plpp1, Pmepa1, Pnma1, Pnpla6, Pnpo, Pofut1,
Pola1, Pole, Polh, Polq, Polr2a, POM121C, Pon2, Popdc2, Ppip5k1, Ppm1b, Ppm1d, Ppm1l, Ppp1cb, Ppp1r10, Ppp1r12b, Ppp1r15a, Ppp1r15b, Ppp1r2, Ppp1r37, Ppp1r9b, Ppp2r1b, Ppp2r5b, Ppp4r3a, Ppp6r2, Ppp6r3,
Ppwd1, Prc1, Prdm10, Prdx2, Prdx3, Mbp, Prkaa1, Prkab1, Prkag1, Prkar2b, Prnp, Prokr1, Prpf18, Prpf8, Prr11, Prr14l, Prrc2a, Prxl2a, Psip1, Psme3, Psme4, Psmf1, Ptbp3, Ptdss2, Ptp4a3,
Ptpa, Ptpn11, Qki, R3hdm1, Rab10, Rab30, Rab3il1, Rab43, Rab6a, Rab8b, Rabgef1, Racgap1, Rad18, Rad21, Rad23a, Rad51ap1, Rad51c, Ralgapb, Ranbp10, Ranbp2, Rap1a, Rapgef6, Rassf7, Rb1, Rbbp4,
Rbbp8, Rbl1, Rbm15, Rbm3, Rbm33, Rbm38, Pan2, Rec114, Recql4, Reep4, Reep6, Rell1, Reln, Relt, Retreg2, Retreg3, Rev1, Rev3l, Rexo1, Rffl, Rfwd3, Rfx2, Rgcc, Rgs12, Rhag,
RHCE, Riok3, Rlf, Rlig1, Rmdn3, Rmnd5a, Rnf10, Rnf11, Rnf123, Rnf139, Rnf145, Rnf167, Rnf168, Rnf19a, Rnf19b, Rnf20, Rnf212, Rnf26, Rnf38, Rnf40, Rngtt, Rpa1, Rpia, Rprd1b, Rps27a,
Rraga, Rragd, Rrm1, Rrm2, Rsad2, Rusf1, S100a8, S100a9, Samd1, Samd11, Samd14, Sass6, Sav1, Scaf11, Cd36, Scoc, Scrn3, Scyl2, Sdcbp, Sec14l1, Sec14l2, Sec23ip, Secisbp2l, Sema4b, Senp2,
Septin8, Serinc5, Sertad2, Sertad3, Setd1a, Setd1b, Setd3, Sap130, Sfmbt1, Sfswap, Sgk3, Sgo1, SGO2, Sh2d4a, Sh3bp5l, Sh3glb1, Sh3tc2, Sh3yl1, Shc1, Shcbp1, Sik2, Sin3a, Sipa1, Sirt1, Ska1,
Ska2, Ska3, Slbp, Slc11a2, Slc12a4, Slc14a1, Slc16a1, Slc16a10, Slc16a6, Slc1a5, Slc20a1, Slc22a23, Slc22a4, Gda, Slc25a21, Slc25a25, Slc25a37, Slc25a38, Slc25a39, Slc25a42, Slc25a44, Slc25a51, Slc29a1, Slc2a4, Slc30a1,
Slc30a10, Slc30a9, Slc38a5, Slc3a2, Slc40a1, Slc43a1, Slc43a3, Slc44a1, Slc46a3, Slc4a1, Slc5a2, Slc60a1, Slc6a4, Slc6a9, Slc71a2, Slc7a1, Slc7a5, Slc9a1, Slfn14, Slk, Slx4, Smap1, Smarca5, Smarcc2, Smc2,
Smc4, Smc6, Smchd1, Smcr8, Smg5, Smim1, Smox, Smpd4, Snap29, Snca, Snrnp200, Snx15, Snx22, Snx32, Socs4, Son, Sorbs1, Sowaha, Sox6, Sp1, Sp3, Sp4, Spag5, SPATA31F1, Spata31f3,
Spc25, Spdl1, Specc1, Spen, Sphk1, Spire1, Spopl, Sppl2b, Spsb3, Spta1, Sptb, Srbd1, Srcap, Add1, Srrm1, Srrm2, Srrt, Srsf1, Srsf10, Srsf4, Srsf5, Ssbp3, Ssh1, Ssx2ip, St3gal1,
St3gal2, St3gal4, St3gal5, St3gal6, St7, Stag2, Stag3, Stard9, Steap3, Stil, Stk11, Stk24, Stk35, Stk4, Stom, Stradb, Strip2, Stx11, Stx2, Suco, Sun1, Sun2, Suox, Supt16, Susd2,
Susd6, Suz12, Svip, Sympk, Syne3, Synj1, Syt14, Szt2, Tab2, Tab3, Tac2, Tacc1, Tacc3, Tada2b, Taf1, Taf15, Taf4, Taf5l, Tal1, Tango2, Tank, Taok2, Tapt1, Tars3, Tatdn2,
Tbc1d10b, Tbc1d24, Tbc1d2b, Tbccd1, Tbcel, Tcea1, Tceal8, Tcf19, Tcf20, Tcf3, Tedc2, Tent4a, Tent5c, Terf1, Tet3, Tfdp2, Tfrc, Tg, Tgm2, Thrap3, Thsd7b, Ticrr, Tifa, Tigd3, Timeless,
Tinagl1, Tlcd1, Tlcd4, Tlk1, Tln1, Tlnrd1, Tmc6, Tmc8, Tmcc2, Tmem120b, Tmem127, Tmem129, Tmem131, Tmem131l, Tmem134, Tmem183a, Tmem184a, Tmem234, Tmem259, Tmem33, Tmem41b, Tmem64, Tmem65, Tmem86b, Tmem94,
Tmod1, Tmpo, Tmprss6, Tmtc3, Tmx1, Tmx4, Tnfaip2, Tnfrsf14, Tnk1, Tnk2, Tnpo2, Tnrc6b, Tollip, Tom1l1, Tonsl, Top1, Top2a, Topbp1, Tor1aip2, Tpcn1, Tpra1, Tprg1l, Tpx2, Traf4, Traip,
Trak2, Trappc10, Trim10, Trim39, Trim56, Trim58, Trim59, Trip12, Trmo, Troap, Tsc1, Tspan15, Tspan33, Tspan8, Tspo2, Ttk, Ttc9c, Ttll12, Tuba1c, Tubb1, Tubb4b, Tubgcp3, Tubgcp6, Tut7, Txnrd2,
Tyw2, U2af2, Ubac1, Ubap2, Ube2c, Ube2e3, Ube2h, Ube2j1, Ube2l6, Ube2o, Ube2s, Ube3c, Ube4a, Ublcp1, Ubn1, Ubp1, Ubr4, Ubtf, Ubxn2a, Ubxn7, Ucp2, Ufsp1, Ugt8a, Uhmk1, Uhrf1,
Upf1, Urod, Uros, Usf2, Usf3, Usp1, Usp15, Usp19, Usp25, Usp32, Usp33, Usp34, Usp4, Usp45, Usp46, Usp48, Usp49, Usp7, Usp9x, Vamp5, Vangl1, Vars1, Vcl, Vcpip1, Vkorc1l1,
Vopp1, Vps13b, Vps13c, Vps13d, Vps35, Blm, Vrk2, Vsir, Vwf, Wac, Wapl, Wbp11, Wdhd1, Wdr26, Wdr44, Wdr62, Wdr7, Wdr76, Wdr81, Wdr90, Wdr91, Wdtc1, Wipi1, Wipi2, Wnk1,
Wnk4, Wrn, Wwp2, Xk, Xpo1, Xpo4, Xpo7, Xrn1, Yipf6, Yod1, Ypel4, Ypel5, Ythdc2, Ywhah, Zbed4, Zbtb46, Zbtb7a, Zc3h18, Zc3h4, Zc3hav1, Zcchc8, Zdhhc14, Zdhhc5, Zfand6, Zfp143,
Zfp146, Zfp335, Zfp341, Zfp367, Zfp526, Zfp592, Zfp672, Zfp703, Zfp821, Zfp91, Zfpm1, Zgrf1, ZNF180, ZNF236, ZNF449, Znfx1, Sp2, Zswim8, Zw10, Zwilch
